# CDK19_knockdown_162_GSE38061

Organism: Homo sapiens
Source: Harmonizome dataset GEO Signatures of Differentially Expressed Genes for Kinase Perturbations
Set type: kinase perturbation
Association: gene-kinase associations by differential expression of gene following perturbation of kinase
Measurement: gene expression by microarray

Increased expression (300):
ADGRF1, APOBEC3C, UBE2H, FOSL1, BCL2L1, WIPI1, PDCD6IP, ANO1, LRPPRC, ARL4D, VSNL1, IL17RD, PKP2, POPDC3, MAP4K3, MISP, ARSG, INPP4B, PPARG, EPN2, ADHFE1, PDLIM5, FNDC4, RHOA, PIK3R1,
OSBPL1A, BRSK2, ARHGAP18, PSMF1, CEMIP, ITPKB, MAML2, NQO1, SLC1A3, EML4, CAD, STK17B, DPYSL3, DTX4, KLK7, F10, LRIG1, KLF2, EPS8, ZDHHC1, PTGS1, ALDH1A3, TGFB2, TMEM129, CXCL9,
MYL2, COL6A1, SMURF2, LINGO1, RINL, CAPN6, ITGBL1, HOXB4, SMAD9, PTPN3, NPTXR, UCHL3, LAD1, GRID1, HOXB8, TBC1D4, NR1D2, CCDC88A, KRTAP3-1, NECTIN3, ZBTB20, CLTC, NF2, ABCA2, SCNN1A,
TNS4, PER1, ITGB4, MYOF, ATXN10, ENPP3, TOM1L2, SRC, GPR143, PNPO, ATP2B4, TFR2, ZNF385A, STK39, FMNL3, TGM2, GNAZ, CLMN, MAL2, SLC16A6, TOMM20, AGGF1, ZFP36L1, SLC16A5, MSLN,
S100A4, TNFRSF21, CDC42BPA, ARRDC4, SLC27A1, APOBEC3F, SEPTIN4, ACY1, CRY2, MBLAC2, GPRC5A, ZNF217, KRT23, CMTM7, SNU13, ADGRG1, IFI35, HACD1, MELTF, PAX6, PPP3CA, CUEDC1, LHPP, ASS1, GCDH,
GRTP1, AHR, TRIM47, HNRNPLL, OSBPL3, RRAGD, SERPINE1, MYO10, MTA3, GTF3C2, PCBP1, CSTB, MB21D2, SRGAP1, SEZ6L2, ITGA3, MAGED1, MET, MKX, PODXL, SLC4A3, SCN3A, CDH1, TSPAN18, TNS2,
PCSK9, DPP4, LIMK1, SELENOP, SUSD2, CAVIN3, FUCA1, FJX1, HNF4A, FUT2, MECOM, ARHGEF9, BAG3, RPS17, SUSD3, UCP2, AKR1A1, TINAGL1, GLIS3, SLC39A4, BTF3P9, ITPRIPL2, AP1M2, EPS8L1, MYO5B,
NOA1, CAMK1D, HIVEP3, SUB1, CD44, TSPAN2, PDK4, TDP1, PSMB10, ADAM11, LCLAT1, DACT1, ATXN7L1, MYO1E, TAF10, PARP12, OLFM1, THAP7, CRYZ, CDK18, KIAA0040, CCNP, MEIS2, ZNF827, BMP2K,
HLF, HIPK3, CTSB, MPND, CCNJL, SPATS2L, DLG5, ATOX1, COBL, UBL4A, HK2, PRDM16, SECTM1, WIPF3, ARRB2, HOXB9, PSME4, SPTBN1, ASAP2, NAV2, EPAS1, EFHD2, PA2G4, DMKN, MPP7,
CORO1C, HSD11B2, MRTFB, PARK7, SOX9, CTNNA2, PCDH1, PER2, EVPL, DYRK2, BHLHE41, CATSPERT, MCU, SH2B3, CDK5R1, ERVMER34-1, ARHGAP42, CAPRIN1, MMP17, ANXA6, ELFN1, ARHGEF3, YY2, SRI, POLR1D,
MTHFD1L, NR2F1, ALOX5, SLC30A6, TCF7L1, PTPRG, SYT1, USH1C, TSPAN1, AKT2, ZNF704, SLC6A20, CDH3, OTX1, SPRY1, JUP, HSP90AB1, JCAD, UNC5A, EIF3H, MYO1C, RASSF8, PRKRA, EXOSC7, MBNL2,
OSBPL5, FIBCD1, DSC2, PLEKHH2, MAP4, MARVELD1, LRBA, RIN1, B4GALT2, OR51F2, UBAP2, NARS2, PLD6, BACC1, DYSF, FHAD1, TRAPPC9, TMC4, TMC5, EGFR, NDUFV1, NOTCH3, TSLIG3A, RAB26, TUBBP5

Decreased expression (300):
GTF3C1, GSK3A, SLC4A2, TCTN2, TRIB1, ABHD12, PPM1N, TAF9B, HARS2, GET1, MAGI1, CALHM2, CSN1S2AP, FADS2, OR5K2, SCG2, NRK, HORMAD1, C6orf118, AKAP12, FN1, DKK1, LHX2, PLPPR4, PITPNM3,
GRAMD2A, CBLB, RFWD3, DLG4, ITPR3, POLR2G, RNF38, EXOSC2, SAMD5, MT1L, CACUL1, DCAKD, CNOT12, ARL6IP1, HSPA4L, MFN2, GAS6, ETV1, IER3, RHOBTB3, STYXL1, CERS6, MIR29C, PXDN, PDP1,
EFR3A, FAM107B, BCL7C, TMBIM6, TEX14, NIPA2, ATP1A1, TPTE2P3, WNT16, NXF1, ATG13, HEXB, PPP1R15A, BTD, BMAL1, DMAC2, TUBB4A, ENTPD7, TARS2, RXFP2, HNRNPM, POLR3E, UBALD2, PBX1, CORO2B,
MAD2L2, HECTD1, MIR153-1, PRPF8, DHPS, STXBP1, TMBIM4, MCOLN1, GDF15, SS18L1, PSENEN, ATP6V0E1, MYH15, MANF, SLC31A2, NCBP3, RRAGA, XRCC4, DIDO1, PSMD1, STRN3, MED13L, PCSK6, MAOA, ACP2,
TMEM156, RDH10, ANKRD40, CORO6, HJURP, PRMT5, DHX30, TGOLN2, ALG3, ZNF804A, MAN1A1, PRR3, SOX4, MOAP1, RPL38, MTA1, MT2A, ZDHHC16, DGCR8, C12orf42, MEAF6, ARHGAP26, MANEAL, HECW2, ARCN1,
TRIML2, KIF5B, PUS1, FBLN1, POLE3, SERINC3, FAM76B, KPNB1, GABRQ, ATP5IF1, PDGFC, TFRC, OR51B4, GDE1, DERL1, KLC2, MT1E, SERPING1, MYD88, SLC38A2, QRICH2, BAP1, DAZAP1, KRABD5, USP21,
MKNK1, CDC42BPG, DNMBP, CDCP1, SH3RF2, TM4SF19, IDH3B, AASS, PITPNC1, LDB1, ZDHHC4, VPS53, ZNF408, SCPEP1, KIF16B, ODAD4, HYAL1, NDUFS2, PALLD, SNORD116-23, PPP6C, PITPNA, ARPP19, SAMD3, CST3,
SORL1, TGS1, LRP6, MBD1, AMMECR1, DLGAP4, TAF6L, POLR3G, SLC68A1, CALHM4, ATP10D, MTA2, FBXW11, APLP1, RNF125, ACSL5, NRP1, XPR1, CATSPERD, SLC1A4, ATP6V1B2, GDPD1, NPHP1, APOOL, PMAIP1,
GUSB, LGMN, CD55, TNFRSF1A, IFT22, RXRG, SLIT2, RETSAT, RAI14, TXNDC12, STRA13, WSB2, KIZ, DDX52, SLC7A1, KMT2B, TLK2, PAPOLA, ENTREP3, TIMP1, TMEM248, TACC2, STAMBP, SRGN, PDK2,
OSBPL10, CRTC2, ZNF677, ZBTB40, PTPMT1, NARS1, MCM8, PRR11, KLHL10, KCNH2, TFDP2, PPP2R2A, BAZ2A, SSX2IP, LIPE, RHNO1, ARPIN, ACADM, CDC73, TNFRSF10B, HBP1, MT1G, LRRC49, MYRFL, SLC16A1,
EIF4G3, ITGAV, MSRB3, RAPGEF2, KATNAL1, PPP1R1C, SLC39A9, G6PC3, XKR8, AGER, SLC9D1, NMU, IGF2BP3, ODF2, FBXO36, CPT1A, SNRNP70, IQCN, DNER, MARCHF6, MED30, COL12A1, KLHL24, TMEM179B, SMIM30,
UBA52, HBEGF, SNRK, FBXO38, STK35, PHF21A, POLR1E, KIF13A, HSP90B1, PCLAF, VCAN, DNHD1, FLOT1, POGK, MAP3K12, LAMC2, JMJD1C, OGFRL1, ASNS, LAMB3, RFC5, AREG, RAD54L2, CHST11, MAP2K4

Study: GSE38061
Link: http://www.ncbi.nlm.nih.gov/geo/query/acc.cgi?acc=GSE38061
